# Docetaxel (Trihydrate)_SW480

Organism: Homo sapiens
Source: Harmonizome dataset Tahoe Therapeutics Tahoe 100M Perturbation Atlas
Set type: drug perturbation
Association: gene-drug perturbation associations by differential expression of gene following drug perturbation
Measurement: gene expression by RNA-seq

Docetaxel (Trihydrate) perturbation in SW480 cell line (Tahoe Therapeutics)

Increased expression (100):
CDH13, EEF2, ROBO1, RPS12, NKD1, H1-0, NPM1, HUWE1, GMDS, FLNA, RPS3, PTPRN2, POLR2A, RPL37A, ITGA6, SRRM2, FLNB, BIRC6, RPLP2, RPS25, EPB41, OSBPL3, SLC2A1, UGGT2, RPS17,
EIF4B, RPS27A, GARS1, YWHAE, HNRNPH1, COG5, AKAP12, RPL23, SYNCRIP, CAPRIN1, IMMP2L, SPTBN1, STC2, FYN, TNIK, LRBA, TMSB10, RPL5, ETNK1, ROBO2, FNDC3B, ENO1, RPL3, RPL19, RPL4,
RPL12, PALS2, RASA3, CALR, CDKAL1, FBXW7, FTH1, IARS1, OGT, PLEC, KDM3A, AFDN, LARP1, PCBP2, SNTB1, TMSB4X, TBC1D5, CTBP2, ARGLU1, AP3B1, SND1, GRIK5, HSPA5, LPP, RPL32,
RAB6A, OLA1, WDFY2, CDK6, FUT8, DNAH14, HERC4, MTHFD1L, TANC2, FMNL2, HSPA9, KMT2C, RPL38, SYT1, RPS15A, GRIN2B, TRIO, PNISR, EIF5, CMIP, SLMAP, RPL13A, RPL26, RPS4X, PTTG1IP

Decreased expression (100):
SLC2A3, EZR, PABPC1, LDHA, LOC102724023, MT2A, ACTN4, SMURF2, HMGA1, ITPR2, OXR1, PTMA, CENPF, YAP1, NCEH1, SERPINE1, DUSP6, RPL7, NFAT5, DSPP, HSP90AA1, EGR1, DDX17, SMC4, ACTG1,
LMO7, BCL2L1, RPS2, DEK, POTEF, LIMS1, SEPTIN9, TOP2A, B4GALT5, PGK1, CHD4, RBM39, SMAD3, TXNIP, SLC1A5, RPL35A, HMGB2, MAN1A1, TTC3, ZFP36L1, SLC5A3, NUCKS1, VCL, WNK1, DCAF7,
H3-3B, RPLP1, YBX3, ROCK2, CTDSPL, ACTN1, GLI3, SCAF11, YWHAB, SMARCC1, PDGFA, ZMYND8, KHDRBS1, EMP1, TIMP2, CLTC, AXIN2, NIPBL, RNF43, CEMIP2, SDK1, NCAPD2, ACTR2, DOCK9, PERP,
UBXN4, AOPEP, CCND1, STT3B, RRM2, RTN3, DST, EXPH5, AKAP9, IGF2BP2, MKI67, TBL1XR1, DIAPH3, SPRED2, BMP5, ATXN1, TNS4, ANLN, CKAP5, RBP1, RHOBTB3, IPO7, NUFIP2, ANO6, THOC2
